Organism: Homo sapiens
Source: Enrichr library LINCS L1000 Chem Pert
Set type: genes differentially expressed after treatment with a drug or compound
Resource: https://clue.io/

Up-regulated or higher (86):
CLEC1B DNTTIP2 KRT18 P2RY2 APOOL STX1A HMOX1 PLA2G2E CDC14A ALDH9A1 CCDC81 LAMP2 ALMS1 BCL2 IFNGR1 H2BC5 HHLA1 CAST GINS3 ELL CXCR3 ALDOA AGPAT5 CEP72 FEZ2
EDA RETREG2 ANXA2P1 ESR1 PTGDR KLF3-AS1 XK TG TALDO1 PRAMEF12 CGA DYRK1A BABAM2 DOCK6 KRT12 GJB5 TANC2 PDE4DIP NRSN2 OGT GABBR2 UCP3 NR0B2 APOBEC3A KCNQ1
NEU2 FBXL8 RGS9 ERBB3 HUS1 ELOC IPPK NOX1 INVS ANXA2P2 CHD5 KLHL27 CROCCP3 GSTM1 BTF3P11 COPS7B HSPA1L ADCY9 MAPT AP1S1 SMARCA4 MAPK14 DNAJC6 PROM1 ITGA8
LMO4 TGFB2 CD7 AAK1 KAZALD1 KCNA3 PRAMEF11 ZNF512B PTMA IL22RA1 NR0B1

Down-regulated or lower (141):
PCM1 AURKA BBX FAM149B1 TERF1 KIF14 ARHGAP35 ZP2 HLA-DPA1 RLBP1 ZNHIT2 EGFR PRKAR1A CCN2 HOXD11 CLTB IMPG1 EVL APOOL IGSF9B ZNHIT3 ADAMTS7 CA4 COL9A2 SYNE2
GBP1 ZNHIT1 AKR1C1 OSGIN1 DVL2 API5 GLUD2 FAM13A ANKRD36BP2 MNAT1 ZNF93 CTRL AQP1 AP2S1 AQP8 HDAC6 LOC339290 DOC2B PPAT CTRB2 BNIP3L CACNA1I CALY CDC42BPA NUP50
CORO1A DBI BLTP2 TP53BP1 ZNF79 GCFC2 CHMP1B ATP5MJ AGK FZD2 STAT5B LDLRAD4 ZNF783 ZNF839 GUCA1A CREBBP ZSCAN16 COPZ2 NNT ARRB2 COIL ADH5 CASP10 ACADL FUT3
SNHG20 ZNF84 APOA1 PHKB ZNF787 HCG4 CHTOP IPO13 CALCA TCERG1 HOMER2 HLA-C CACNB1 PRKAR1B EML3 GTF3C5 ATP6V0E2 HLTF ARID5B HLF RRP1B AKT3 APEH ZRSR2 HSD17B11
ARCN1 GAL SH3BP5 GLP2R HSPH1 ANKRD10 ZPBP POLR1HASP PSMA7 ZSCAN12 PRR5 CARMIL1 FZD3 HFE KCNK5 ZZEF1 ADAM22 AMACR AMDHD2 ZNHIT6 ATXN7L1 ZNRF4 CENPC BHLHE40 SMNDC1
ZYX LIPA ATXN10 DUSP10 MMP1 TRMT5 FGL2 GYG2 PLSCR3 MVB12B ZNF586 CSTF2T CALU MELK EHBP1 CLDN7

Set: CPC020 HCC515 6H-mitoxantrone dihydrochloride-10.0
